# KLHL25

Organism: Homo sapiens
Source: CM4AI KOLF21J CRISPRi Gene Perturbation Atlas, Harmonizome

Up-regulated genes (219):
ABCC6, ACTR1A, ADAD2, ADAM20, ADAT3, ADH1C, AIM2, ALDH3A1, ANGPTL3, ANKRD60, ANXA2R, ANXA8, AP1S1, APOH, APOL1, ASCL1, ATOH1, BLOC1S2, C1orf146, C3orf80, C9orf152, CA5A, CAPNS1, CARNMT1, CASP9,
CATIP, CCN6, CD5, CDC14A, CDIPT, CDPF1, CDSN, CEACAM21, CEACAM7, CELF3, CFAP107, CFAP157, CFAP47, CFAP92, CGRRF1, CHIT1, CHRFAM7A, CIMAP2, CLCA1, CLDN2, CLEC12A, CLEC2B, CNGB1, COA4, COG5,
CPHXL, CRTAM, CRYAB, CST5, CXCL16, CXCL2, DDN, DGAT1, DHRS9, DNER, DNPEP, DUSP8, DVL3, EFCAB9, EFCC1, ERFE, ERVH48-1, ETNPPL, EVA1A, FAM25G, FETUB, FGF12, FGF3, FKBP1C, FOLH1,
FOSB, FOSL1, FOXR1, GAD2, GATA2, GGT5, GLIPR1L2, GNA15, GNG8, GPATCH11, GPR179, GPR35, GSTT2B, H2BW2, HHEX, HLF, HNRNPLL, HRH1, HTR3C, HTR4, IZUMO3, JAM2, KCNA5, KCNE4, KCNK9,
KCNRG, KCNV1, LCN1, LIPK, LRRC43, LRRC74A, LSR, LYST, MAGEA3, MAT2A, MED29, MGST1, MLC1, MMAB, MMP12, MRC1, MS4A13, MXRA5, NAGK, NKPD1, NOD1, NPFFR1, NPIPB9, NR1H3, NSMCE1,
NUDT1, NXPH4, OR13G1, OR1L8, OR56A4, OR8H2, OSGIN1, OTUD5, P2RX2, PACRGL, PADI6, PCCA, PDE11A, PDE7B, PDZD9, PHETA2, PHGR1, PIWIL3, PKHD1L1, PLA2G4F, PLPPR4, PNLDC1, PNPLA1, PPBP, PRDM13,
PRSS38, PRSS41, PSMB6, PSORS1C1, RAB36, RAB3C, RBAK, RBBP6, REM2, RILPL1, RNF224, RPRML, RPS16, RRAD, RSPO3, RTP3, SCEL, SDSL, SH2D1A, SLC22A14, SLC26A4, SLC2A5, SLC38A8, SLC39A5, SLC5A8,
SLC6A20, SLITRK1, SLPI, SMPD1, SMYD1, SOCS6, SP5, SPAAR, SPANXN3, SPDYE9, SPEF1, SPMIP1, SPSB3, STARD8, STEEP1, SULT6B1, SURF2, TAAR6, TBC1D10B, TDRP, TEX38, THAP10, TM4SF1, TMPRSS11A, TNNT1,
TPBGL, TPTE, TRIM49, TRPC5OS, TRPC7, TRPV5, TSNAXIP1, TXN, TYR, UGT1A7, ULBP1, WDR19, WT1, ZBTB16, ZFC3H1, ZNF180, ZNF526, ZNF705D, ZPLD1
